Organism: Mus musculus (genes given as human orthologs)
Source: Harmonizome dataset GEO Signatures of Differentially Expressed Genes for Transcription Factor Perturbations
Set type: transcription factor perturbation
Association: gene-transcription factor associations by differential expression of gene following perturbation of transcription factor
Measurement: gene expression by microarray

Increased expression (222):
CHD7, CD244, NIPAL3, HSPA5, FOXP1, COLGALT1, HES6, ACSS1, DDX25, ZCCHC24, CD72, TEDDM1, TTC22, GRB10, PRELP, CNPY4, SFRP1, CXCR4, NEDD9, DNAI1, MFGE8, PSMC3, MTAP, SLC10A2, CTSW,
ADGRD1, PKDCC, MTA3, RFPL3S, TRAF1, GRN, RBMS3, FHL1, PHYKPL, KIF3B, YTHDC2, TPCN1, GBX2, FCGR2B, GATA2, CRYAB, CCDC18, BCL2, CHRM4, GJC2, SLC14A1, ARAP2, PLA2G10, CLEC4D, NCSTN,
HYI, HMMR, HOMER2, MYO18B, ELP2, PIGQ, VSIG2, ZNF519, PTGES3L, NT5M, ZNF12, USP20, BCKDHA, CD69, OR9A4, ESAM, SYTL1, USP40, SELP, ADAP1, COL18A1, OR5L1, VMAC, CHST1, ESR1,
TBXA2R, SLC66A1, BBS7, ANKRD60, NFKBID, CHCHD10, LYPD6, ARID3A, DUSP1, S1PR2, RCOR2, XXYLT1, TEX38, DDT, INTS5, CCDC160, KIF5C, TLE1, MDN1, SCARF2, DGCR2, RAB27A, IL6R, CORT, TIGD5,
BSG, MYSM1, IL10RB, CLVS1, HYCC1, ZGRF1, CCR7, JAZF1, SLC4A7, CHRNA5, CDH23, BID, PLEKHG5, GCHFR, LY6E, TSPYL3, AMDHD2, BCL2L1, DCLRE1C, ATRNL1, EEF2K, ATP13A3, IRF1, TMEM68, CBX8,
SLC38A3, EMID1, GUCY1A1, TMEM255B, MTA2, INPP4A, LPAR3, GNAT3, ABCC10, APMAP, MEGF10, PGR, THBS4, MYADML2, LEO1, FCER1G, SBSPON, ADIG, TMPRSS3, ARID1B, TMEM181, CPZ, SORD, HMGCS2, PACSIN3,
TMEM201, NRROS, NTNG2, MLLT3, SPRR2B, SRM, RND2, TAMALIN, WWC2, RUNDC3B, HSD3B2, HEYL, KRT24, RPAIN, TENT5B, NUDT18, RAB21, FAM156A, ALOX5, IFNE, RAB44, CCDC126, DIRAS2, FBXL19, ARFIP1,
EID1, ACSS2, TCEANC2, SH3BP5L, RBBP4, SERPINB1, CLDN12, KCNC1, RADIL, SLC2A3, NEURL3, AKT2, OR4A5, GNG13, RGS19, LAPTM5, LAPTM4A, IRAK3, TAS1R1, STT3A, ABCC5, IL18R1, CLEC2D, FLYWCH2, ABHD17C,
TMEM138, UGT2B28, IFFO1, SLC7A7, IRAK1BP1, MOCOS, DLX5, ABHD17B, CYSLTR1, RNF187, GLI1, HIGD2A, MTREX, SERPINE2, PDZK1IP1, ATP6V1H, GADD45GIP1, DHRS3, SLC7A2, ING4, SLC27A1, PPP1R8

Decreased expression (194):
XPO7 PSMB9 MYH11 FBXL18 PNN AQP1 DEAF1 IFI16 ARRDC4 RNF152 TMEM169 GSX1 RTL6 HK2 PLAC8L1 TNFRSF18 LRP10 KLF16 ZNF276 TSC22D3 SLC35D1 DNAJC21 KANSL1 NAA60 MAEA
LOC100506944 SLC6A13 STX6 RASSF2 TRAT1 MICALL2 FBXO31 SAA4 TAX1BP3 MATK IL15 STAT3 VIRMA SNX30 ITIH5 ARMC3 PDE3A WDR18 NAA80 ISOC2 PRICKLE3 TEK RGS12 GIT2 MIB1
ARL5A GRHL1 DUSP4 TMX4 TPCN2 NDEL1 TMEM184C EBF1 PRSS27 RPL13A CHLSN CARHSP1 HMOX1 SCAPER OSGEPL1 VIPR2 ATP6V0D2 THRB OXR1 PRORP EMILIN2 DBX1 ELMOD2 MYO6 CDC14B
SLC35F4 LIN9 BCL11A SRP19 ARHGAP29 MTERF3 CASTOR1 SYNCRIP GDAP1 FCHO1 SACK1H MEPE NPC1 CUTA LYL1 ZC3H14 TLE3 DEFA4 PDE10A ADD3 SCRT1 PDLIM1 SNRNP35 TRAPPC9 CARNS1
CYFIP2 BABAM2 KLHL36 CD63 ADAM29 ORM1 PRSS56 SPNS3 VGF SRSF3 HOXD11 LTC4S ASAH1 PNKD CALHM2 NTRK2 HOXB5 ECHDC2 PLXNC1 RAB38 DIO2 GLTP ANKRD53 SPATA3 GALM
DUS4L LTV1 CST7 NFU1 MPZL1 COL2A1 ENPP2 NOCT CDKN1A NRXN3 HOXB13 DOK3 DEFA5 LTBP1 CEP85 KCNMA1 RAB11A CYCS SRGAP3 LBX1 IGDCC4 LITAF ZNF213 CCNDBP1 NETO1
TMBIM4 AIFM2 DYRK1A BTF3L4 ASCC2 IFT88 PKIB GZMH YY2 PTPA RIGI LAT RBM14 FKBP11 CDCA5 PRKCG ERAS MACROD2 AFAP1L1 PHACTR1 CMTM3 PEX19 EIF4EBP1 AEBP1 SCP2
SLCO4A1 PPP1CC SPPL2A PARP6 ZNF827 POLR2C IGFALS SGSM1 HEATR5A PTPN7 SLC5A9 ITGB3BP TENT5C PRKAR2A ARID3B DDX59 PRR13 BCAS3 CDH13

Set: krt7_21596846_megakaryocyte_progenitor_bone_marrow_lof_mouse_gpl6105_gse24969
Study: GSE24969
Link: http://www.ncbi.nlm.nih.gov/geo/query/acc.cgi?acc=GSE24969
